CPC012 HA1E 6H-BRD-A20697603-10.0
Homo sapiens, Enrichr library LINCS L1000 Chem Pert

Set type: genes differentially expressed after treatment with a drug or compound
Resource: https://clue.io/

Up-regulated or higher (120):
- TAF1A (TATA-box binding protein associated factor, RNA polymerase I subunit A)
- ADCY1 (adenylate cyclase 1)
- ADRA2C (adrenoceptor alpha 2C)
- THAP1 (THAP domain containing 1)
- APOE (apolipoprotein E)
- FNBP1 (formin binding protein 1)
- SASH3 (SAM and SH3 domain containing 3)
- BSPRY (B-box and SPRY domain containing)
- AASS (aminoadipate-semialdehyde synthase)
- TAF4 (TATA-box binding protein associated factor 4)
- PLXDC1 (plexin domain containing 1)
- TRIM13 (tripartite motif containing 13)
- PHGDH (phosphoglycerate dehydrogenase)
- KAT6B (lysine acetyltransferase 6B)
- CDH3 (cadherin 3)
- BAP1 (BRCA1 associated deubiquitinase 1)
- DYNC1LI2 (dynein cytoplasmic 1 light intermediate chain 2)
- C5 (complement C5)
- DICER1 (dicer 1, ribonuclease III)
- NOTCH1 (notch receptor 1)
- CENPC (centromere protein C)
- AZGP1P1 (AZGP1 pseudogene 1)
- HADHA (hydroxyacyl-CoA dehydrogenase trifunctional multienzyme complex subunit alpha)
- SRC (SRC proto-oncogene, non-receptor tyrosine kinase)
- ADH5 (alcohol dehydrogenase 5 (class III), chi polypeptide)
- CCDC144A (coiled-coil domain containing 144A)
- FOSL2 (FOS like 2, AP-1 transcription factor subunit)
- DNTTIP2 (deoxynucleotidyltransferase terminal interacting protein 2)
- NREP (neuronal regeneration related protein)
- TGM2 (transglutaminase 2)
- RIMS2 (regulating synaptic membrane exocytosis 2)
- SPICE1 (spindle and centriole associated protein 1)
- UBE2C (ubiquitin conjugating enzyme E2 C)
- GPR31 (G protein-coupled receptor 31)
- TMEM97 (transmembrane protein 97)
- CLIP1 (CAP-Gly domain containing linker protein 1)
- AP2S1 (adaptor related protein complex 2 subunit sigma 1)
- PRNP (prion protein (Kanno blood group))
- DSG2 (desmoglein 2)
- ANKRD10 (ankyrin repeat domain 10)
- HSP90B1 (heat shock protein 90 beta family member 1)
- SIGLEC8 (sialic acid binding Ig like lectin 8)
- SLC30A10 (solute carrier family 30 member 10)
- ELAVL1 (ELAV like RNA binding protein 1)
- ARHGEF6 (Rac/Cdc42 guanine nucleotide exchange factor 6)
- PSMA2 (proteasome 20S subunit alpha 2)
- NR0B1 (nuclear receptor subfamily 0 group B member 1)
- ZNF33B (zinc finger protein 33B)
- COQ8B (coenzyme Q8B)
- STX1A (syntaxin 1A)
- DKFZP434A062 (uncharacterized LOC26102)
- GRIK1 (glutamate ionotropic receptor kainate type subunit 1)
- ADCYAP1 (adenylate cyclase activating polypeptide 1)
- LLPH (LLP homolog, long-term synaptic facilitation factor)
- CLEC16A (C-type lectin domain containing 16A)
- IL17RC (interleukin 17 receptor C)
- CRY2 (cryptochrome circadian regulator 2)
- B9D1 (B9 domain containing 1)
- NPDC1 (neural proliferation, differentiation and control 1)
- HGD (homogentisate 1,2-dioxygenase)
- HAUS5 (HAUS augmin like complex subunit 5)
- CD44 (CD44 molecule (IN blood group))
- CEP104 (centrosomal protein 104)
- PRX (periaxin)
- AMPH (amphiphysin)
- PDK3 (pyruvate dehydrogenase kinase 3)
- AMPD2 (adenosine monophosphate deaminase 2)
- ARHGAP28 (Rho GTPase activating protein 28)
- MICALL1 (MICAL like 1)
- ATP2A3 (ATPase sarcoplasmic/endoplasmic reticulum Ca2+ transporting 3)
- APEH (acylaminoacyl-peptide hydrolase)
- DCTN5 (dynactin subunit 5)
- ANKRD36BP2 (ankyrin repeat domain 36B pseudogene 2)
- ITPK1 (inositol-tetrakisphosphate 1-kinase)
- CACNA1G (calcium voltage-gated channel subunit alpha1 G)
- SOX11 (SRY-box transcription factor 11)
- IKBKE (inhibitor of nuclear factor kappa B kinase subunit epsilon)
- FERMT2 (FERM domain containing kindlin 2)
- ENTREP3 (endosomal transmembrane epsin interactor 3)
- GAPDH (glyceraldehyde-3-phosphate dehydrogenase)
- CNDP2 (carnosine dipeptidase 2)
- TBC1D1 (TBC1 domain family member 1)
- CCKBR (cholecystokinin B receptor)
- CRTC3 (CREB regulated transcription coactivator 3)
- H2AC11 (H2A clustered histone 11)
- PTPRC (protein tyrosine phosphatase receptor type C)
- HSPH1 (heat shock protein family H (Hsp110) member 1)
- MELK (maternal embryonic leucine zipper kinase)
- PLSCR2 (phospholipid scramblase 2)
- PLXNB1 (plexin B1)
- APOO (apolipoprotein O)
- CORO1A (coronin 1A)
- DERA (deoxyribose-phosphate aldolase)
- JMJD7 (jumonji domain containing 7)
- ACKR5 (atypical chemokine receptor 5)
- NR0B2 (nuclear receptor subfamily 0 group B member 2)
- RAD50 (RAD50 double strand break repair protein)
- C6orf62 (chromosome 6 open reading frame 62)
- ESR1 (estrogen receptor 1)
- PTK2B (protein tyrosine kinase 2 beta)
- CFH (complement factor H)
- ACAN (aggrecan)
- ITGA2B (integrin subunit alpha 2b)
- ACHE (acetylcholinesterase (Yt blood group))
- MBNL1 (muscleblind like splicing regulator 1)
- CA12 (carbonic anhydrase 12)
- CACNA1I (calcium voltage-gated channel subunit alpha1 I)
- DPM2 (dolichyl-phosphate mannosyltransferase subunit 2, regulatory)
- AFF1 (ALF transcription elongation factor 1)
- FN1 (fibronectin 1)
- RNF34 (ring finger protein 34)
- AMPD1 (adenosine monophosphate deaminase 1)
- BCL6 (BCL6 transcription repressor)
- INVS (inversin)
- ZNF586 (zinc finger protein 586)
- AAK1 (AP2 associated kinase 1)
- IL16 (interleukin 16)
- ARL6IP1 (ARL6 interacting reticulophagy regulator 1)
- CCL25 (C-C motif chemokine ligand 25)
- ATP6V0A1 (ATPase H+ transporting V0 subunit a1)

Down-regulated or lower (72):
- ABCC6 (ATP binding cassette subfamily C member 6)
- ABCC8 (ATP binding cassette subfamily C member 8)
- ACSBG1 (acyl-CoA synthetase bubblegum family member 1)
- ADAM18 (ADAM metallopeptidase domain 18)
- ADAMTS6 (ADAM metallopeptidase with thrombospondin type 1 motif 6)
- ADCY3 (adenylate cyclase 3)
- AHR (aryl hydrocarbon receptor)
- AICDA (activation induced cytidine deaminase)
- ANXA2P3 (annexin A2 pseudogene 3)
- AP1M2 (adaptor related protein complex 1 subunit mu 2)
- APC2 (APC regulator of Wnt signaling pathway 2)
- APRT (adenine phosphoribosyltransferase)
- B4GALT7 (beta-1,4-galactosyltransferase 7)
- BABAM2 (BRISC and BRCA1 A complex member 2)
- BAX (BCL2 associated X, apoptosis regulator)
- BRD4 (bromodomain containing 4)
- CCNH (cyclin H)
- CD164 (CD164 molecule)
- CD28 (CD28 molecule)
- CD3E (CD3 epsilon subunit of T-cell receptor complex)
- CDC45 (cell division cycle 45)
- CDK10 (cyclin dependent kinase 10)
- CEBPB (CCAAT enhancer binding protein beta)
- CEBPD (CCAAT enhancer binding protein delta)
- CENPM (centromere protein M)
- CEP164 (centrosomal protein 164)
- CNOT4 (CCR4-NOT transcription complex subunit 4)
- COG7 (component of oligomeric golgi complex 7)
- CTDP1 (CTD phosphatase 1)
- CTDSP1 (CTD small phosphatase 1)
- DAXX (death domain associated protein)
- DDR1 (discoidin domain receptor tyrosine kinase 1)
- EGFR (epidermal growth factor receptor)
- EVA1B (eva-1 homolog B)
- EYA2 (EYA transcriptional coactivator and phosphatase 2)
- FAIM (Fas apoptotic inhibitory molecule)
- FAT2 (FAT atypical cadherin 2)
- FDFT1 (farnesyl-diphosphate farnesyltransferase 1)
- FEV (FEV transcription factor, ETS family member)
- FXYD6 (FXYD domain containing ion transport regulator 6)
- GALR3 (galanin receptor 3)
- GAP43 (growth associated protein 43)
- GATA3 (GATA binding protein 3)
- GET1 (guided entry of tail-anchored proteins factor 1)
- GINS1 (GINS complex subunit 1)
- GREB1 (growth regulating estrogen receptor binding 1)
- HBS1L (HBS1 like translational GTPase)
- HLA-DMA (major histocompatibility complex, class II, DM alpha)
- HLA-DRA (major histocompatibility complex, class II, DR alpha)
- HNRNPL (heterogeneous nuclear ribonucleoprotein L)
- HPN (hepsin)
- IPO13 (importin 13)
- ITIH4 (inter-alpha-trypsin inhibitor heavy chain 4)
- KCNJ12 (potassium inwardly rectifying channel subfamily J member 12)
- LINC01565 (long independently transcribed non-coding RNA 1565)
- LYRM1 (LYR motif containing 1)
- NR1H2 (nuclear receptor subfamily 1 group H member 2)
- NUP133 (nucleoporin 133)
- NUP188 (nucleoporin 188)
- PCM1 (pericentriolar material 1)
- PDE4DIP (phosphodiesterase 4D interacting protein)
- PIK3R4 (phosphoinositide-3-kinase regulatory subunit 4)
- PLA2G15 (phospholipase A2 group XV)
- PPFIBP2 (PPFIB scaffold protein 2)
- PPIA (peptidylprolyl isomerase A)
- PPP1R17 (protein phosphatase 1 regulatory subunit 17)
- RAC2 (Rac family small GTPase 2)
- RNH1 (ribonuclease/angiogenin inhibitor 1)
- RSU1 (Ras suppressor protein 1)
- RTN2 (reticulon 2)
- TPT1P8 (TPT1 pseudogene 8)
- TWF2 (twinfilin actin binding protein 2)
